Silenced gene: DGKK
Species: Homo sapiens
Database: CM4AI KOLF21J CRISPRi Gene Perturbation Atlas, Harmonizome

Up-regulated genes (293):
ABCA4, ABCA9, ABCC9, ABHD15, ABRA, ACER1, ACOT12, ACTL10, ACTL8, ADAM18, ADAM20, ADAT3, AGAP2, AKR1A1, ALG14, ALX1, AMER2, ANKK1, ANKRD30B, ANKRD37, APEX2, APOA5, APOD, APOF, AQP6,
ARL13B, ARMC12, ASB4, ASB8, ATOH7, ATP6V1G3, BARX2, BHLHE40, BRI3, C10orf90, C13orf46, C19orf67, C22orf42, C2CD4B, C5orf52, C6orf132, CACNA1S, CAGE1, CARNS1, CBX8, CCDC13, CCDC152, CCDC170, CCDC183, CCDC190,
CCDC92, CCIN, CD160, CD164L2, CD8A, CDK9, CEP295NL, CFAP99, CHI3L2, CIMAP1D, CIMIP2B, CLCNKB, CLDN16, CLDN22, COLEC10, CORO6, COX4I2, COX6A1, CPNE1, CRH, CRYZ, CSNK2A3, CUL4B, CX3CL1, CXCL14,
CYB5R3, CYBB, CYSRT1, DDX42, DEPP1, DHX32, DHX8, DLL4, DNAJC2, DRAM2, DRC12, DRD1, DRICH1, DUSP29, ECE2, EFHB, EIF3CL, ENDOV, ENPEP, ENTPD8, EPO, ERN2, ESPNL, EVPL, FABP12,
FAM131C, FAM228A, FAM240C, FBXL8, FDXR, FGF16, FGF18, FH, GH1, GK5, GLRA3, GOLGA8A, GPBAR1, GPRASP3, GRK7, GYS2, HCK, HCLS1, HM13, HMX2, HSD11B1, IFNK, IHO1, IL15RA, INHBA,
INSL3, IRF5, ITGA8, ITGAM, KCNA7, KCNT1, KCTD8, KIF19, KLHL27, KLHL35, KRT37, LACTB2, LOC124902436, LOC124904542, LRRC31, LRRC66, LTB, LTB4R2, LYRM1, LYST, MAL2, MAMLD1, MED4, MEIOB, MEIS2,
MEPE, MESP1, MFNG, MITF, MKRN1, MOB4, MOBP, MOV10, MPP1, MYCT1, MYMK, MYOT, NACA2, NIPSNAP3B, NKPD1, NLRP6, NOD1, NPIPA9, NPIPB15, NSMCE4A, NWD1, OCSTAMP, OR2A5, OR3A3, OR4D1,
OR52N2, OR52P1, OR56A3, OR7D2, OVCH1, OVOL2, PALMD, PAPPA2, PAX5, PCARE, PCDHGA3, PDE3B, PDZD9, PGM5, PIGZ, PINK1, PKP3, PLCXD3, PPP2R5A, PRDM5, PRRT4, PRRX1, PYDC5, PYHIN1, RAB12,
RAD9B, RAMACL, RASL11B, RFTN1, RHOG, ROBO4, RPS3, RRH, RSPH4A, RXFP1, SCARF1, SEC24D, SERF1B, SERPINB8, SGCG, SH2D1B, SH2D6, SH2D7, SLC17A3, SLC17A8, SLC25A41, SLC2A7, SLC35A5, SLC36A3, SLC39A12,
SLC5A9, SMIM28, SMIM36, SMPD3, SPATA46, SPEF1, SPINK13, SPRN, SSC5D, STMND1, STX5, SUN3, SUSD2, SV2B, SYCP1, SYCP2, SYK, TACC1, TBC1D13, TBX10, TDO2, TEX12, TEX52, TF, TGFBR1,
TGM1, TGOLN2, TIGD3, TK2, TLCD1, TMEM121, TMEM74B, TMEM86B, TMPRSS4, TOM1L1, TP53INP1, TPRG1, TPTE, TRAT1, TREH, TRIM11, TRPC4, TRPC5, TTC36, TTPA, UBE2J1, UFSP1, UFSP2, UNC45B, UNC93A,
UPK3A, USP26, USP53, UTS2, VCX, VSX1, ZAR1L, ZC3H6, ZDHHC23, ZER1, ZIC4, ZNF124, ZNF233, ZNF285, ZNF404, ZNF560, ZNF608, ZNF843
